# CPC013 HT29 6H-prestw-550-10.0

Organism: Homo sapiens
Source: Enrichr library LINCS L1000 Chem Pert
Set type: genes differentially expressed after treatment with a drug or compound
Resource: https://clue.io/

Up-regulated or higher (23):
ADGRE5, ALDOB, AMT, ANKRD12, ASMTL, B3GALT1, CAPZA2, CD81, CDHR1, CREB3L1, DNAH3, DNAI2, ERGIC3, ERLIN1, ESR1, KANSL1L, LYRM1, METTL4, POLD4, PTK2B, SH3BP5, SYNGR3, XYLB

Down-regulated or lower (21):
- HUS1 (HUS1 checkpoint clamp component)
- SMYD3 (SET and MYND domain containing 3)
- ZNF821 (zinc finger protein 821)
- AURKA (aurora kinase A)
- IGHM (immunoglobulin heavy constant mu)
- CDC14A (cell division cycle 14A)
- TRAM2 (translocation associated membrane protein 2)
- ARHGAP33 (Rho GTPase activating protein 33)
- GGCX (gamma-glutamyl carboxylase)
- XK (X-linked Kx blood group antigen, Kell and VPS13A binding protein)
- CYP2E1 (cytochrome P450 family 2 subfamily E member 1)
- PWP1 (PWP1 homolog, endonuclein)
- HBB (hemoglobin subunit beta)
- COPS8 (COP9 signalosome subunit 8)
- ZNF83 (zinc finger protein 83)
- NFIB (nuclear factor I B)
- PPIA (peptidylprolyl isomerase A)
- PPFIBP2 (PPFIB scaffold protein 2)
- HUNK (hormonally up-regulated Neu-associated kinase)
- COPS7B (COP9 signalosome subunit 7B)
- ATP2A3 (ATPase sarcoplasmic/endoplasmic reticulum Ca2+ transporting 3)
